Organism: Homo sapiens
Source: Harmonizome dataset LINCS L1000 CMAP CRISPR Knockout Consensus Signatures
Set type: gene perturbation
Association: gene-gene associations by differential expression of gene A following perturbation of gene B
Measurement: gene expression by L1000 assay

Increased expression (249):
CXCL13, BIRC3, IRS2, LTF, S100P, RELB, SYNGR3, XIC, ODC1, IFI27, TNFAIP3, RNF167, LAMC2, COCH, CDKN1A, PSAP, PRAME, KLF11, AGR2, ATF3, CXCL10, STAT1, TFPI2, TCN1, ISG15,
PARP12, GALC, PRUNE2, GEM, MAGEA3, FXYD3, SNX11, CYP24A1, SLC7A7, KYNU, SEMA3C, GRWD1, JAG1, IL32, TFF1, NIBAN1, MSMB, QPCT, CHGB, BASP1, SLC6A8, FOSL2, CDC20, P4HA2, TNFRSF10B,
TUFT1, WARS1, CAPN3, HSPA2, GRN, SCO2, CST3, TARP, MICAL2, PLK2, KLF4, JUNB, ANO10, SERPINA1, CCL5, GPRC5A, DDIT3, LY75, ITK, DNAJB2, LGALS2, NEFH, TKTL1, ERAP2, TGM2,
PIK3CD, MICAL1, OFD1, CCR7, ATG101, IFIH1, TLK2, TNFAIP2, CXCL9, PACSIN2, SIK1, CEACAM6, HBEGF, CHEK2, IL2RG, HERC6, DST, TUG1, HSPA1A, ACTN1, CCND3, IER5, NR4A3, SMG7, CXCL11,
UBR4, TAX1BP3, HMOX1, CRYAB, VEGFA, SLC2A1, GCH1, PSMB9, CXCL5, ISG20, ABCA12, SIDT2, PLAUR, TAP1, SLC22A3, ZC3H12A, ACAP1, ELF4, HSPH1, SAMD4A, ITGB4, VGLL4, FOSB, LYST, PFKP,
OAS1, LCN2, IPO13, CRISPLD2, ATP8A1, MAGED1, FKBP11, PTHLH, GABARAPL1, LBH, COL9A2, PPM1H, CD79A, SPIB, HTATIP2, PPP1R15A, GPX2, MAGEA4, NKX3-1, HSPB8, CALB1, TCIM, INPP4B, MINK1, DUSP5,
KLK11, CCL19, RHOB, ERBB2, NAMPT, RRAGD, FLNA, CCDC88A, LAMA3, IL7R, NR4A1, CDH17, GALNT7, PTP4A1, SF3A1, TPTE, ZNF331, PDZK1IP1, GALNT3, LCP1, FA2H, DRG1, OS9, BCAS3, MX1,
MMP7, PICALM, GALNT14, PYGB, MMP9, SSX1, EIF2AK3, GPM6B, WIF1, IL2RB, PIP5K1B, IRF7, DES, SAT1, CD19, CDCP1, GPI, OPTN, ARL14, COG7, CCNB1IP1, PKP1, HAL, TYMP, CRISP3,
PLBD1, MAGEA12, CLASRP, PDE4D, FLRT3, ITGAV, CDH1, TAPBP, CST7, MAN1C1, ELOVL1, RAD23B, IRF1, GATA6, CHMP4A, GM2A, FCN1, POMZP3, TEX10, GZMA, SFRP1, SVIL, CSRP3, SLC27A2, GSTP1,
KLK1, MRTFA, SPAG1, FGF13, HGD, COLGALT2, GPX3, IDO1, TSPAN15, PTGER4, P2RY13, PSEN1, ZRSR2, JUP, PSMD3, TATDN2, LGALS3BP, CCN3, CTPS1, G6PD, LCK, ACO2, FHL2, SLC4A1

Decreased expression (248):
SDC2, CASP2, ZDHHC6, SELENOP, CRABP2, CFI, MECOM, EMP2, MDFIC, TMSB15A, EMP1, ASPH, TMT1A, NR2F1, EIF5A, COL3A1, CLEC2B, MMP1, PRDX3, CNN3, TFPI, LAMP5, CXCL14, GAS1, COLEC12,
RNASE1, ASPN, TIMP3, POLE2, SEPTIN10, SPRY1, ESR1, ARID4A, EIF2S3, HNRNPL, DOK5, SPON1, NDUFB6, TXN, PCLAF, DCPH1, TMEM126B, FOXF1, RGCC, RCN2, LOX, NPM3, KDM5D, EIF1AY, MRPS28,
PRKAR2B, LGALS13, RPA3, PRDX2, ADIRF, HNMT, DUSP11, HIP1, CDKN2C, RBBP4, FSTL1, RAD51AP1, USP7, CRYZ, CTNNB1, CRK, DCK, HS3ST1, COL1A2, CP, FOLR1, LIMCH1, TAF9B, CRIP2, TFDP1,
ELN, IFITM3, HMGB1, RTN2, NUTF2, ST6GAL1, RBM3, KRT15, RIDA, TNC, DPY19L4, OLFM1, TM4SF1, MRPL13, COMMD10, NES, NINJ2, LMO2, GGH, PCOLCE, CDH11, BEX1, ATAD2, SCP2, BGN,
ZDHHC13, DPYSL3, MGP, SPARC, SIRT3, LRRC17, PPA2, YIPF5, CCNA2, ITGB3BP, FABP4, KRT19, ASF1A, FZD6, TMEM14A, TSPAN6, RGS5, OPHN1, PEX2, MSX1, GLT8D2, PLIN1, CHSY1, PXDN, FRZB,
CD99, COMP, TMEM243, NUDT21, SRSF1, LYPLA1, PDCD4, CRLF1, YWHAB, SRP14, IFITM2, VTCN1, HMGN5, LY96, CFH, PBK, IL1R1, STT3A, EMC2, ARHGDIB, RAPGEF5, TBL1XR1, DOCK1, PID1, PRMT2,
MGLL, CAPZA2, ACSL5, TRA2A, MED28, ALB, HOXC6, APIP, TMEM204, ELOC, MAD2L1, CETN3, PSMD10, COL8A1, ADAM9, C4BPA, ANOS1, SSR3, WDR76, CTR9, MAPT, PTPRN2, SELENOF, CXADR, TSPAN12,
PUF60, EFEMP2, SLC35A5, NREP, LUM, TMEM45A, CLDND1, MXRA8, HSPA13, PDLIM3, ALPL, RBX1, COX7B, SERPINB5, ARL3, KRT13, FBXO3, GSTM3, ADGRF5, HOXA5, PAPSS1, RECQL, PPP1R3C, PPL, IFT57,
AMBP, DHRS3, PCK1, FGFR3, ARAP3, DUT, SPC25, ACOX2, EXOC5, SLC34A2, SKP1, DDHD2, CALD1, CALR, SCD5, GBE1, EFEMP1, CCNE2, ENY2, AGPAT5, TNFAIP6, YWHAE, ANXA5, DYNLT1, PLSCR4,
RAD54B, NMU, SPINK5, SERPIND1, NHERF1, SLC39A8, GLUD2, HSBP1, SLC7A11, SNAI2, HDAC1, PTGIS, PSMA1, SSPN, RSL24D1, CNOT8, CYB5A, HEY1, NDUFA7, HEBP2, ACSL4, ACAD8, SMARCA1

Gene list: SOCS6
suppressor of cytokine signaling 6. The protein encoded by this gene contains a SH2 domain and a CIS homolog domain. The protein thus belongs to the cytokine-induced STAT inhibitor (CIS), also known as suppressor of cytokine signaling (SOCS) or STAT-induced STAT inhibitor (SSI), protein family. CIS family members are known to be cytokine-inducible negative regulators of cytokine signaling. The expression of this gene can be induced by GM-CSF and EPO in hematopoietic cells. A high expression level of this gene was found in factor-independent chronic myelogenous leukemia (CML) and erythroleukemia (HEL) cell lines. [provided by RefSeq, Jul 2008] (NCBI Entrez Gene Database, 9306)
Link: https://ncbi.nlm.nih.gov/gene/9306
